Gene set: BRD-K58963469
Species: Homo sapiens
Database: Harmonizome dataset LINCS L1000 CMAP Chemical Perturbation Consensus Signatures
Set type: small molecule perturbation
Association: gene-small molecule associations by differential expression of gene following small molecule perturbation
Measurement: gene expression by L1000 assay

Increased expression (210):
PPP1R11, ICAM1, CEP112, TNIP2, BCL3, ANGPTL2, MAGEA1, TNFSF10, PLPP3, PELI2, FAM13A, PIK3IP1, CD247, MAN1C1, GRK5, THSD7A, CD3D, PPFIBP2, TBX3, PRR5, RELB, INPP4A, CD3E, TRIOBP, RIPK1,
DNAJB2, TRADD, TCF7, WDR45, RCBTB2, TTC28, PIM1, P2RX4, SOD2, ANO10, CISH, SERPINB9, ITGA9, SPATA6, TNMD, TLE1, BHLHE40, TRAF1, NMRK1, OCEL1, GALNT6, PGGHG, ECHDC2, PLEKHA5, PRDM1,
COL5A3, SOWAHC, KXD1, PLA2G6, LITAF, AKAP8L, GID4, PBXIP1, LPAR6, EPB41L3, PLIN2, HOXA7, COL18A1, CCSER2, JUNB, LAX1, TCF25, CHST7, KHDRBS3, BSDC1, JUND, ABLIM1, CCDC93, FAM3A, ITIH5,
MID1, CX3CL1, PRDM4, SELE, MAGEA12, CXCL14, DDAH2, CD6, PTP4A3, VWA1, ITSN2, CDK19, TMEM184B, PIH1D1, KCTD7, IRF1, TNFAIP3, PHF1, C1S, TTLL7, SPSB3, SSX1, TRAT1, EN2, ENTPD1,
DUSP5, SAP30L, SCN1B, ZAP70, FZD10, PTCH1, HIVEP2, CUTA, DEFB4A, MAPK13, DRC8, EPHX1, TNFAIP2, FOXE1, RASSF1, NEFH, RBPMS, GABRG2, MOCS1, SAMD4A, TAC1, TSKU, KLF7, HOMER2, SLC25A13,
FBRS, MAP4K4, ARF3, GOLGA1, PANX1, PAX6, VASH1, ZNF302, NQO2, SLC2A3, ADD3, PTGDR2, GAK, TOM1, RBM48, STS, SERPINB1, TAPBP, SULT1C2, NFKB1, PPP2R5E, YAP1, RET, RPL6, SPSB1,
IER2, FBLN2, RNF19B, SQSTM1, KCNJ2, OLFML2A, ZNF423, PITX2, EIF3L, MTCH1, FOXN3, SLCO1C1, CLDN5, NME3, KRT38, ANKRD49, SEC31B, GIMAP5, FBN2, RRP8, CTNNA2, NACA4P, BTN3A1, ZRSR2, WRNIP1,
IL6, RFTN1, C1R, HLA-DQA1, GNG11, SUPT3H, NAA16, MYO1D, TBCE, RGS5, PEX14, TLE3, INPP5K, CXCL8, PDE3B, WFDC1, ERC2, SOX2, COG7, CYLD, TAPBPL, GALNT12, TMEM140, HSD17B14, CD53,
MNT, MAFF, EXOC3, COL6A2, MOCOS, WDR48, PLAAT4, SLC5A1, GDPD5, CDH5

Decreased expression (252):
BECN1, NAA50, SYPL1, NUP133, ILF2, TUBG1, MTREX, ENPP1, ZDHHC13, NEIL3, POP4, POP1, INPP1, SMC4, PSMA7, ATP2C1, TIMM50, CCT3, DECR1, MYB, LRRC40, USP39, KDELR2, TFDP1, NDUFV2,
PRUNE1, RNF114, CLDN8, AREG, ETFA, GFPT1, TEX30, LDAH, PSMD6, NCAPD3, PLSCR1, MCM10, MYO10, NIT1, SIM2, RAB27A, EREG, PSME4, CDT1, LRPPRC, HSPA14, CDC123, EIF1AY, CLDN9, CCT6A,
POLR1C, ZNF106, TM9SF2, COPS8, BZW2, SP100, HS2ST1, SDHB, FAU, PFDN2, NDC1, ARPC5, KCNK2, CCND3, SMARCA5, CCT4, CLK2, RNF115, CGREF1, TAOK3, PNOC, PI15, PCID2, EIF4A3, GINS1,
PDYN, LNPEP, SOCS2, WNT3, PRELID3B, AURKB, SMARCC1, USP9Y, XRCC3, UTY, HOXD11, DDX3Y, EPYC, ADPGK, NUCB2, MACROH2A1, RWDD2B, GMNN, NDUFS1, RRAGA, SMNDC1, HSPB7, ELP4, SERPINI2, LMO7,
NPTN, CHAF1B, TOX4, UVRAG, HOXD10, RPUSD2, STARD7, ZNF629, POLD2, PRPF3, DPM1, NELFCD, PHKB, POLR2J4, KIR2DS4, UCP1, TCOF1, RAD54B, VTCN1, CA3, MRPL16, H1-2, SERBP1, PSMA2, PRSS1,
ADNP, CDC6, WDR76, VRK1, NOP56, HPS5, COA1, GAS1, ISOC1, DSCC1, LTBP1, PRSS23, TAGLN3, DEDD, POTEKP, EBNA1BP2, UBE2A, ZHX3, PCNP, MCM4, ADH1B, S100A4, ETF1, METAP1, CHTOP,
N4BP2L2, TSPYL1, MBD2, BLCAP, RFC3, USP1, FEZ1, GINS4, ATP6V0B, PDLIM5, POLQ, COASY, SMARCA4, ZNF460, UCHL3, FUT7, TJP1, YWHAB, RCN2, CDC42EP3, MRM2, MIS18A, MLH1, IFNB1, CSN1S1,
IL12A, SPTSSA, PRKD3, MARCO, CDC25A, UIMC1, MTDH, TCP1, EHD4, HADHA, NDUFS3, WT1, RAD51, PARD6B, SEC24D, EFHC2, NEDD8, DUSP11, MAGOH, ANKRD27, NUP160, GALNT3, CYP2E1, PPIL6, TSPYL5,
CSE1L, RBM38, PSMC6, CORT, IL10RB, DHX29, POLA2, GTF3C5, PNN, UBE2E3, DRD5, MDH2, CASS4, UBE2V2, NTSR2, ADI1, AHCY, IPO5, DPF1, LARP7, SELL, MRPL35, KIF25, ATP6V1A, MCM3,
MFF, SLC6A11, HAS2, SEC23A, FBXW11, BUB1B, DCLRE1A, MED4, PRKY, BNIP3, FKBP5, STK17B, BCL11A, GEMIN2, API5, BMP10, RAB5IF, CREB1, SRSF7, SLC13A4, RIDA, FAM30A, MSH2, STX11, TRMT9B,
CELA2B, ANAPC1
